Organism: Homo sapiens
Source: Enrichr library LINCS L1000 Chem Pert
Set type: genes differentially expressed after treatment with a drug or compound
Resource: https://clue.io/

Up-regulated or higher (67):
- ADD3 (adducin 3)
- ATF3 (activating transcription factor 3)
- CAMP (cathelicidin antimicrobial peptide)
- CAPRIN2 (caprin family member 2)
- CBLB (Cbl proto-oncogene B)
- CCNB1IP1 (cyclin B1 interacting protein 1)
- CCNF (cyclin F)
- CCNG2 (cyclin G2)
- CCNL1 (cyclin L1)
- CDC25B (cell division cycle 25B)
- CDH11 (cadherin 11)
- CENPE (centromere protein E)
- CENPF (centromere protein F)
- CHEK2 (checkpoint kinase 2)
- CHI3L1 (chitinase 3 like 1)
- COL9A3 (collagen type IX alpha 3 chain)
- CXCL12 (C-X-C motif chemokine ligand 12)
- CXCL14 (C-X-C motif chemokine ligand 14)
- DDIT3 (DNA damage inducible transcript 3)
- DSP (desmoplakin)
- DST (dystonin)
- FAM13A (family with sequence similarity 13 member A)
- FAM162A (family with sequence similarity 162 member A)
- GADD45B (growth arrest and DNA damage inducible beta)
- GAS1 (growth arrest specific 1)
- GBP2 (guanylate binding protein 2)
- GDF15 (growth differentiation factor 15)
- GOLGA8A (golgin A8 family member A)
- GOLGA8B (golgin A8 family member B)
- GOLGB1 (golgin B1)
- GPM6B (glycoprotein M6B)
- HBP1 (HMG-box transcription factor 1)
- HMGCS2 (3-hydroxy-3-methylglutaryl-CoA synthase 2)
- HNRNPD (heterogeneous nuclear ribonucleoprotein D)
- IER2 (immediate early response 2)
- IGFBP6 (insulin like growth factor binding protein 6)
- JUN (Jun proto-oncogene, AP-1 transcription factor subunit)
- KAT6B (lysine acetyltransferase 6B)
- KDM3A (lysine demethylase 3A)
- KHDC4 (KH domain containing 4, pre-mRNA splicing factor)
- KLF6 (KLF transcription factor 6)
- KLHL21 (kelch like family member 21)
- LOC100499177
- MARCKS (myristoylated alanine rich protein kinase C substrate)
- MBP (myelin basic protein)
- N4BP2L2 (NEDD4 binding protein 2 like 2)
- NFIB (nuclear factor I B)
- OFD1 (OFD1 centriole and centriolar satellite protein)
- PDCD4 (programmed cell death 4)
- PEX11A (peroxisomal biogenesis factor 11 alpha)
- PRSS3 (serine protease 3)
- PTN (pleiotrophin)
- RBM39 (RNA binding motif protein 39)
- SAT1 (spermidine/spermine N1-acetyltransferase 1)
- SERHL2 (serine hydrolase like 2)
- SLC17A7 (solute carrier family 17 member 7)
- SLC38A1 (solute carrier family 38 member 1)
- SOX4 (SRY-box transcription factor 4)
- SRGN (serglycin)
- STX1A (syntaxin 1A)
- SULT1C2 (sulfotransferase family 1C member 2)
- TAF1D (TATA-box binding protein associated factor, RNA polymerase I subunit D)
- TARP (TCR gamma alternate reading frame protein)
- TCFL5 (transcription factor like 5)
- TFPI2 (tissue factor pathway inhibitor 2)
- TSPO (translocator protein)
- ZNF586 (zinc finger protein 586)

Down-regulated or lower (62):
- ADH5 (alcohol dehydrogenase 5 (class III), chi polypeptide)
- AMIGO2 (adhesion molecule with Ig like domain 2)
- BCHE (butyrylcholinesterase)
- BEX1 (brain expressed X-linked 1)
- CALB1 (calbindin 1)
- CAMK2N1 (calcium/calmodulin dependent protein kinase II inhibitor 1)
- CCND1 (cyclin D1)
- CD44 (CD44 molecule (IN blood group))
- CDC25A (cell division cycle 25A)
- CDC50B (cell division cycle 50 P4-ATPase accessory subunit B)
- CEACAM5 (CEA cell adhesion molecule 5)
- CLEC11A (C-type lectin domain containing 11A)
- CNN3 (calponin 3)
- CP (ceruloplasmin)
- CTSH (cathepsin H)
- CXADR (CXADR cell adhesion molecule)
- CYP2A6 (cytochrome P450 family 2 subfamily A member 6)
- CYP2B7P (cytochrome P450 family 2 subfamily B member 7, pseudogene)
- DDIT4 (DNA damage inducible transcript 4)
- DHCR24 (24-dehydrocholesterol reductase)
- DHCR7 (7-dehydrocholesterol reductase)
- DKK3 (dickkopf Wnt signaling pathway inhibitor 3)
- DUSP14 (dual specificity phosphatase 14)
- EMP1 (epithelial membrane protein 1)
- ETS2 (ETS proto-oncogene 2, transcription factor)
- FOLR1 (folate receptor alpha)
- GREM1 (gremlin 1, DAN family BMP antagonist)
- GSTA1 (glutathione S-transferase alpha 1)
- HMGCS1 (3-hydroxy-3-methylglutaryl-CoA synthase 1)
- HOXA10 (homeobox A10)
- HSD17B6 (hydroxysteroid 17-beta dehydrogenase 6)
- HSPA2 (heat shock protein family A (Hsp70) member 2)
- IGKV4-1 (immunoglobulin kappa variable 4-1)
- INHBA (inhibin subunit beta A)
- KRT23 (keratin 23)
- KRT6A (keratin 6A)
- MAGEA3 (MAGE family member A3)
- MMP10 (matrix metallopeptidase 10)
- MSMO1 (methylsterol monooxygenase 1)
- MTSS1 (MTSS I-BAR domain containing 1)
- OLR1 (oxidized low density lipoprotein receptor 1)
- OSBPL8 (oxysterol binding protein like 8)
- PCDH7 (protocadherin 7)
- PDGFC (platelet derived growth factor C)
- PI3 (peptidase inhibitor 3)
- PLK2 (polo like kinase 2)
- PRKCH (protein kinase C eta)
- REG1A (regenerating family member 1 alpha)
- RGCC (regulator of cell cycle)
- RRAD (RRAD, Ras related glycolysis inhibitor and calcium channel regulator)
- RRM2 (ribonucleotide reductase regulatory subunit M2)
- SELL (selectin L)
- SERPINA5 (serpin family A member 5)
- SLC43A3 (solute carrier family 43 member 3)
- SLC6A14 (solute carrier family 6 member 14)
- SPARC (secreted protein acidic and cysteine rich)
- SPINK2 (serine peptidase inhibitor Kazal type 2)
- SQLE (squalene epoxidase)
- SUMO3 (small ubiquitin like modifier 3)
- TACSTD2 (tumor associated calcium signal transducer 2)
- THAP11 (THAP domain containing 11)
- TMEM97 (transmembrane protein 97)

Gene set: LJP005 HS578T 3H-torin-2-3.33
